# CPC013 VCAP 24H-BRD-K76236182-10.0

Organism: Homo sapiens
Source: Enrichr library LINCS L1000 Chem Pert
Set type: genes differentially expressed after treatment with a drug or compound
Resource: https://clue.io/

Up-regulated or higher (116):
CENPS, ERG, ARHGEF7, ADH5, TMCO1, ATP6V0E1, CGREF1, HLF, AP3S2, FSHB, ARHGEF3, SMARCA4, SPAG7, ASPN, CCDC144A, ASCC3, MIR9-1HG, EHMT1, PIGB, CLU, AKT3, IQGAP1, CEP97, BLNK, ARID5B,
DTNB, CFH, BABAM2, APBB2, PLS1, CA6, ALG12, CACNA1I, CAPN1, MIA2, CEP68, CDH2, DPYSL3, DPM2, GATA2, CCL5, DUSP3, ASCL1, BACE2, CEP85, GBE1, MELK, ANGEL2, BLK, TMEM230,
KIT, ZNF451, DHX9, NRTN, DENR, DNAH6, DYNC1LI2, FRZB, GATA4, CDKN2D, BLOC1S1, EIF1AX, CBLL1, CXCR4, ATP2A2, LAGE3, MAPKAPK5, HESX1, DCP1A, ABCC6, ASIC2, CRYZ, CLIC4, HNRNPH2, COPE,
APOE, ATP5MJ, CCDC33, ARTN, CREBBP, ALDH3B1, OXA1L, CYP39A1, BMAL1, PKP3, DNAH3, HES1, MLLT11, ADAR, MNAT1, ACTB, H4C4, SKIC2, AKAP10, HCN2, CCDC40, BAIAP2, STK10, TOP2A, KLF3-AS1,
ETAA1, RETREG2, TP53, CPA2, SGF29, GINS3, CD164, ABI2, DUT, ENPP1, AKT1, CXCR1, AFF1, CCNA2, PPIL2, CDC14B

Down-regulated or lower (51):
PPIA, MAPRE3, SLC27A3, COCH, RAB4A, ZNF839, CLEC7A, ZNHIT1, KCNJ12, C19orf53, POLR1HASP, PYY, ADGRE3, CFAP68, ZPBP, IGFALS, PDE4DIP, IFNA14, ITGB4, HTR3A, ERBIN, KIF15, GABPB1, ZNF93, ZNRF4,
CAT, ATOX1, TBX10, ZNF84, XPNPEP1, ASAH1, EED, SMYD3, OGT, GOLGB1, GNAI3, L1TD1, GAS2, PPAN, NPHS1, ZRSR2, HTR2C, ZP2, CDH4, KCNF1, CAPZA2, H2AC6, BCAR3, CUL9, ZSCAN12,
EIF5A
